geldanamycin-972
Homo sapiens, Harmonizome dataset CMAP Signatures of Differentially Expressed Genes for Small Molecules

Set type: small molecule perturbation
Association: gene-small molecule associations by differential expression of gene following small molecule perturbation
Measurement: gene expression by microarray

Increased expression (100):
ADCY7 BMP4 ETV5 RNASE4 P4HA2 SLC7A11 GOLGB1 FBXO11 HSPA4L ARG2 ZNF329 PPID NAP1L2 MANF TRIM2 ZNF165 HSD17B7 HYOU1 MLLT11 SMG5 TMEM50B ARMCX1 CRELD1 CCNG2 FNDC3B
CACYBP ISG20 RHOQ GFPT1 EDEM1 CSRP2 DNAJA1 GRB10 SLC26A2 SH3BGR PRSS16 SEC24D DDIT4 GLRX ERP44 EDRF1 ARMCX3 ADM SLC1A4 PJA2 CRELD2 QKI HSPA13 HSP90B1 DDIT3
TSPYL2 LZTFL1 EXT1 SERPINH1 BAG2 PLA2G3 SLC33A1 PDIA4 CRY2 LDLR DNAJB4 NUCB2 WFS1 SEL1L ZNF227 GOLPH3L HSPH1 SGK1 TES HMOX1 DNAJB1 DNAJC12 ATG13 SLC39A14 HMGCR
DHRS2 ARFGAP3 ANXA1 OSGIN1 ANG ULBP2 SDF2L1 MBNL2 FGFR2 MON1B ZNF230 HERPUD1 KDM5A DNAJB9 AKAP17A RGS2 NF2 HSPA6 FKBP14 CREB3L2 CHORDC1 RRBP1 MBOAT7 WIPI1 HSPA1A

Decreased expression (100):
- ACKR3 (atypical chemokine receptor 3)
- AKAP12 (A-kinase anchoring protein 12)
- ANKRD36B (ankyrin repeat domain 36B)
- ANKZF1 (ankyrin repeat and zinc finger peptidyl tRNA hydrolase 1)
- AOPEP (aminopeptidase O (putative))
- ARHGAP10 (Rho GTPase activating protein 10)
- ASH1L (ASH1 like histone lysine methyltransferase)
- ASPSCR1 (ASPSCR1 tether for SLC2A4, UBX domain containing)
- ATAD5 (ATPase family AAA domain containing 5)
- BIK (BCL2 interacting killer)
- CAPN15 (calpain 15)
- CINP (cyclin dependent kinase 2 interacting protein)
- CLEC16A (C-type lectin domain containing 16A)
- CLUHP3 (CLUH pseudogene 3)
- CSTF3 (cleavage stimulation factor subunit 3)
- CYP1A1 (cytochrome P450 family 1 subfamily A member 1)
- DCAF16 (DDB1 and CUL4 associated factor 16)
- DHRS3 (dehydrogenase/reductase 3)
- DRC8 (dynein regulatory complex subunit 8)
- E2F8 (E2F transcription factor 8)
- EFNA3 (ephrin A3)
- EHHADH (enoyl-CoA hydratase and 3-hydroxyacyl CoA dehydrogenase)
- EPHA4 (EPH receptor A4)
- ERCC4 (ERCC excision repair 4, endonuclease catalytic subunit)
- ETAA1 (ETAA1 activator of ATR kinase)
- FAN1 (FANCD2 and FANCI associated nuclease 1)
- FCHSD2 (FCH and double SH3 domains 2)
- FERRY3 (FERRY endosomal RAB5 effector complex subunit 3)
- FHIP2B (FHF complex subunit HOOK interacting protein 2B)
- FKBP5 (FKBP prolyl isomerase 5)
- FOXC1 (forkhead box C1)
- FRAT1 (FRAT regulator of Wnt signaling pathway 1)
- GABPB1-IT1 (GABPB1 intronic transcript)
- GOLGA8B (golgin A8 family member B)
- GPR19 (G protein-coupled receptor 19)
- H2BC10 (H2B clustered histone 10)
- HAUS2 (HAUS augmin like complex subunit 2)
- HPS6 (HPS6 biogenesis of lysosomal organelles complex 2 subunit 3)
- ID1 (inhibitor of DNA binding 1)
- ID2 (inhibitor of DNA binding 2)
- INPP5E (inositol polyphosphate-5-phosphatase E)
- JUNB (JunB proto-oncogene, AP-1 transcription factor subunit)
- LDAF1 (lipid droplet assembly factor 1)
- LIAS (lipoic acid synthetase)
- LY6G5C (lymphocyte antigen 6 family member G5C)
- LYPD1 (LY6/PLAUR domain containing 1)
- MAP3K20 (mitogen-activated protein kinase kinase kinase 20)
- MDM4 (MDM4 regulator of p53)
- METTL2B (methyltransferase 2B, tRNA N3-cytidine)
- MNX1 (motor neuron and pancreas homeobox 1)
- MRNIP (MRN complex interacting protein)
- MTA2 (metastasis associated 1 family member 2)
- MTHFSD (methenyltetrahydrofolate synthetase domain containing)
- NECAB3 (N-terminal EF-hand calcium binding protein 3)
- NFKBIA (NFKB inhibitor alpha)
- NPM3 (nucleophosmin/nucleoplasmin 3)
- NPY5R (neuropeptide Y receptor Y5)
- NR1D2 (nuclear receptor subfamily 1 group D member 2)
- OGFRL1 (opioid growth factor receptor like 1)
- OSMR (oncostatin M receptor)
- P2RY2 (purinergic receptor P2Y2)
- PARD6B (par-6 family cell polarity regulator beta)
- PCF11 (PCF11 cleavage and polyadenylation factor subunit)
- PLCG1 (phospholipase C gamma 1)
- PPP2R3A (protein phosphatase 2 regulatory subunit B''alpha)
- RAB33B (RAB33B, member RAS oncogene family)
- RAPGEFL1 (Rap guanine nucleotide exchange factor like 1)
- RCOR3 (REST corepressor 3)
- RECQL4 (RecQ like helicase 4)
- RGS16 (regulator of G protein signaling 16)
- RGS19 (regulator of G protein signaling 19)
- RHBDF1 (rhomboid 5 homolog 1)
- RIBC2 (RIB43A domain with coiled-coils 2)
- RPGR (retinitis pigmentosa GTPase regulator)
- SCO2 (synthesis of cytochrome C oxidase 2)
- SETD6 (SET domain containing 6, protein lysine methyltransferase)
- SLC25A28 (solute carrier family 25 member 28)
- SLC6A14 (solute carrier family 6 member 14)
- SMAD7 (SMAD family member 7)
- SMARCAL1 (SNF2 related chromatin remodeling annealing helicase 1)
- SNORA21 (small nucleolar RNA, H/ACA box 21)
- SP140L (SP140 like nuclear body protein)
- STAG3L4 (STAG3 cohesin complex component like 4 (pseudogene))
- STK16 (serine/threonine kinase 16)
- TGFBRAP1 (transforming growth factor beta receptor associated protein 1)
- TMEM260 (transmembrane protein 260)
- TNRC6B (trinucleotide repeat containing adaptor 6B)
- TPTE (transmembrane phosphatase with tensin homology)
- TRAPPC12 (trafficking protein particle complex subunit 12)
- TRIM66 (tripartite motif containing 66)
- TRPM4 (transient receptor potential cation channel subfamily M member 4)
- TSEN2 (tRNA splicing endonuclease subunit 2)
- TSPAN15 (tetraspanin 15)
- TUT7 (terminal uridylyl transferase 7)
- VPS54 (VPS54 subunit of GARP complex)
- XRCC2 (X-ray repair cross complementing 2)
- ZNF124 (zinc finger protein 124)
- ZNF639 (zinc finger protein 639)
- ZNF721 (zinc finger protein 721)
- ZXDC (ZXD family zinc finger C)
